Gde2-Dependent Canonical Oligodendrocyte Maturation GSE147144 1
Mus musculus, Enrichr library RNAseq Automatic GEO Signatures Mouse

Study: GSE147144
Set type: genes differentially expressed between conditions of a GEO RNA-seq study

Up-regulated or higher (250):
1700010I14Rik, 2410004B18Rik, 2610005L07Rik, 2810047C21Rik1, 4930524J08Rik, 6820431F20Rik, Abhd15, Ackr1, Acox2, Ada, Adipor2, Aff1, Agpat5, Akirin2, Alms1-ps1, Ankra2, Ap3s2, Arfgap3, Arrdc2, Atp10a, Atp1a2, Atp6-ps, Atp6v0e, AU041133, Azin1,
B3galt5, BC003965, BC005537, Bcat1, Btg3, Cables1, Ccdc51, Ccng1, Ccng2, Ccny, Cd101, Cdk2ap1rt, Cenpw, Cfap418, Chrna2, Chst2, Clec1a, Cmpk1, Cmtm3, Cnep1r1, Cnot6l, Coa4, Coa6, Cog6, Copa,
Cpt1a, Cse1l, Csgalnact2, Ctnnbl1, Ctso, Dapk2, Dnajb13, Dus4l, E130308A19Rik, Eaf1, Edrf1, Eef1akmt2, Eif3e, Emc8, Enc1, Esf1, Etv1, Eva1a, Fbxo28, Fdxacb1, Fkbp5, Fmo1, Folh1, Gdpd3, Gipr,
Gk, GM10025, Gm10033, Gm10476, Gm10645, Gm11185, Gm14288, Gm14295, Gm14419, Gm15573, GM20390, Gm20517, Gm21092, GM21967, Gm28035, Gm28437, Gm28661, Gm3248, Gm3636, Gm3667, Gm4617, Gm4631, Gm6863, Golt1b, Gpt2,
Gsap, H2bc12, Harbi1, Hddc2, Hddc3, Hes1, Hfm1, Hif3a, Hmgn2-ps, Hpgd, Hspa5, Hspb1, Htatip2, Id1, Ifrd1, Ift70a1, Inka1, Insl6, Itk, Katnbl1, Kbtbd3, Kcnj14, Kcnrg, Kdm4a, Klf13,
Klf15, Klk1b22, Klrg2, Dld, Lemd2, Lonrf3, Man2a2, Map3k6, Marchf11, Mat2a, Mboat2, Me3, Megf9, Mertk, Mettl4, Mical2, Mlph, Mmd2, Morf4l2, Mrpl1, Mrpl48-ps, mt-Co1, mt-Nd4l, Mtmr2, Mxd4,
Narf, Nars2, Ndc1, Nectin4, Nodal, Nostrin, Notch4, Nrros, Nt5c3, Nup188, Olfml1, Paqr5, Pcnp, Pcolce2, Pde6b, Pdxk, Pepd, Phactr3, Pigc, Pik3c2a, Plek2, Pnkp, Ppp2ca, Ppp4r1, Pwp1,
Pwwp4a, Rab31, Rccd1, Rgcc, Rhot1, Rhpn2, Rin2, Rnf19a, RP24-77E13.4, Rpp40, Rtkn2, Sccpdh, Scrn3, Sec63, Serpinb6a, Serpini1, Spp1, Sh2b2, Sh3gl3, Sinhcaf, Slc19a2, Slc25a46, Slc2a1, Slc38a2, Rft1,
Slc5a5, Slc72a1, Slf1, Snx1, Xdh, Sox17, Sox18, Ssr3, Stard10, Susd5, Taf13, Taf7, Thoc1, Thumpd1, Tlr7, Tm6sf1, Tma16, Tmed2b, Tmem219, Tmem70, Tmod2, Tmprss11b, Tmprss15, Tmsb15l, Tpp2,
Tra2b, Trappc2, Trim12c, Trim34b, Trpm5, Ttc1, Tubgcp5, Ufc1, Ugt8a, Usp53, Uts2b, Wdr3, Xndc1, Yipf5, Zbtb16, Zfp276, Zfp708, Zfp72, Zfp763, Zfp82, Zfp850, Zfp975, Zfp994, Zfyve1, Zmpste24

Down-regulated or lower (250):
A330070K13Rik AC168977.1 Acd Ackr3 Acvrl1 Adamts1 Adh1 Ajuba Akna Aldh1a2 Aldh3a1 Alms1-ps2 Mak Angpt2 Ankrd2 Anpep Anxa1 Apoc1 Apold1 Arfip2 Arhgap29 Arhgef16 Arhgef17 Arid1b Arl5c
Arnt2 Atp8b1 AU021092 Batf2 Bcl9 Bcl9l Bcor Bdkrb2 Bgn Bmf Btg2 C130074G19Rik C1qtnf2 Hpca Capn13 Catspere1 Ccdc81 Ccl19 Ccn1 Ccnb2 Cd200r2 Cd248 Cdc42ep4 Cdc50c Cecr2
Celf5 Celsr1 Cfap251 Cfap90 Ch25h Cimip2b Clec12a Clec7a Col4a1 Col4a2 Creb5 Crocc Ctsh Cxxc5 Cyyr1 Dab2 Dcdc5 Ddit4l Depdc1b Hrh2 Disp3 Drc11 Dusp16 Ecm1 Efhb
Efnb1 Eng Ephb3 Erdr1x Fam107b Fam181a Fam221b Fbxo32 Fcer2a Fcna Fgfbp1 Fgfr2 Filip1l Fxyd5 Fzd10 Gbgt1 Gbp11 Gbp4 Gdpd5 Gjb2 Gm10774 Gm11110 Gm12345 Gm15501 Gm15645
Gm18782 Gm20784 Gm21378 Gm21596 Gm26920 Gm42669 Gm42791 GM43796 Gm4540 Gm5069 Gm7331 Gm7334 Gm9795 GM9864 Gpr156 Gprc5c Gstm2 Gtf2ird1 Gvin1 Gvin3 H2-Q6 Hbb-bt Hsf2bp Ifitm3 Igfbp7
Igsf8 Iigp1 Inka2 Itga2 Kcnj11 Kcnk5 Kctd14 Kctd21 Kdm6b Kdr Kif26a Klf3 Klhl35 Krabd3 Lama4 Leng8 Lgals3bp Lipt2 Lmcd1 Loxl1 Lrrc36 Ltbp4 Mcmdc2 Micall2 Mrnip
Mrpl48 mt-Co3 Mxd1 Myo10 Myo7a Ndufc2 Nectin1 Nfrkb Nms Nos1 Npr1 Nrarp Nuak1 Nupr1 Nxnl1 Opalin Osr1 Pax2 Pdgfrb Pgap2 Phf12 Pias3 Piezo1 Plvap Pold3
Prag1 Prelp Prokr2 Prox1 Prr36 Pth1r Ptp4a3 Ptpn13 Ptprb Pttg1 Rgl3 Rgs3 Zfp36 Rps13 Rreb1 Rxfp3 Sack1e Samd15 Scara3 Sema4a Sema4c Sema4g Spic Serpinf1 Serpinh1
Sfrp4 Sh2d4a Siglec1 Slc38a5 Slc6a12 Slc6a13 Slc6a20a Slc6a6 Slco2b1 Sox9 Spata3 Stom STRA13 Syn3 Synpo Syt9 Tac1 Tagln2 Tbc1d2 Tbx4 Tcf7 Tenm4 Tent2-ps1 Polk Tfpi
Tgfbr2 Tlnrd1 Tmem150b Tmem252 Tmem88 Tor4a Traf1 Trim12a Trim30d Trim34a Trim56 Txnip Usp51 Vegfc Vtn Wdr89 Whamm Xirp1 Zfhx3 Zfp395 Zfp46 Zfp580 Zfp608 Zfp618 Zfr2
